JAM2
Homo sapiens, Enrichr library LINCS L1000 CRISPR KO Consensus Sigs

Set type: genes differentially expressed after knockdown, knockout, mutation or overexpression of the named gene
Resource: https://maayanlab.cloud/sigcom-lincs/#/Download

Up-regulated or higher (243):
ITGAE, ZNF217, APOBEC3G, LSM2, P4HA1, RTN3, APMAP, DPEP1, FRZB, TCEAL9, BTBD2, CDH6, GINS1, CTSD, P4HB, TPSAB1, SELENBP1, GLOD4, RPS4Y1, MCUB, PRPF4, PLEKHF2, DHCR24, DACH1, LSM6,
FCN1, ACSM3, LGR5, KDM5D, TMEM123, FRAT2, PLA2G4A, TMX4, GREM1, GCA, ZBTB18, BEX3, MZB1, CR2, ITGBL1, ACSL4, FST, TPSB2, GALNT3, ENO2, P4HTM, FCER1A, GCHFR, HTRA1, SLC5A6,
OGFOD3, CRYM, TTC33, RNASEH2B, FZD6, POLD3, PTMS, CYB5A, NTS, ZNF329, ALCAM, SUV39H1, UCHL1, TMEM106B, MMP7, OLFM4, CASP10, CHI3L1, POLE2, MYB, TGFB1, ABCC4, CCNF, ZNF124, TENT5C,
HLA-DOB, STXBP2, TRAPPC3, SPC25, BIRC5, ELOVL6, PTX3, QDPR, HDAC9, PPP1R3C, CXCL6, RMI1, ATF1, VTCN1, GSPT2, HADH, RNASE6, TEX30, TSPYL5, KRCC1, ECT2, PRIM1, MOXD1, GUCY1B1, ZCCHC10,
NPTX1, GPNMB, DUT, POLE3, SERPINE2, DHCR7, CEBPA, PPBP, TCEAL1, EIF4E, TIMM9, FBXO5, NEIL3, PCP4, DNAJB14, PPA2, AKR1C3, TMEM14B, SSX2IP, G3BP1, HS2ST1, CENPX, COMMD8, DLGAP5, KAZN,
SCN3A, DPYD, TMA16, PARPBP, MAD2L1, GGT1, PIMREG, LST1, AMD1, CHEK2, LSM4, GTF3A, SLCO4C1, FGFR3, COL6A2, LEPR, CYP1B1, HBD, CLC, NEK2, EAF2, RPA3, CYP4F3, RNF43, REG3A,
FADS1, NRGN, KIF20A, LOXL1, USP9Y, AOC1, SSBP2, BEX1, ITGA4, INSIG1, CTSO, MFHAS1, MYBL1, DGKZ, ENPP4, TMEM158, CDC42EP3, JCHAIN, NREP, RSBN1, SCGB1D2, S100A8, HMGN4, CD300A, EPHA4,
VEGFB, OIP5, TXNDC9, THAP12, FASN, CLGN, EFHC2, LBR, ZNF580, PTTG1, FBP1, COXFA4, PRKAR2B, ATP2A3, CCNB2, FOXM1, DCXR, MANSC1, ITGB3BP, IPO13, VCAM1, CUTA, CPB1, TMEM38B, TK1,
LTF, PF4, ORC1, NMU, BASP1, TOR3A, PAK1, MOK, REG1B, FXYD2, HDHD3, CDC7, SAMSN1, SOCS5, SNCA, DDX3Y, SYNGR3, CDT1, SQOR, DPM3, SLC15A2, PSPH, EIF1AY, ZDHHC4, CDKN1B,
RAD51AP1, HBB, CXCL3, CXCL14, GBE1, CRIP2, LSM5, PTGS2, MT1F, PRG2, RNASE2, DCK, PRKACB, ALOX5, LY75, CENPU, DEFA5, SLC3A1

Down-regulated or lower (242):
SPRR3 CD163 GCNT3 MTUS1 ECM1 ATF3 HMOX1 AKAP12 WNK1 SEMA3B CAV2 EPB41L3 ELL2 OPN3 RELB GREB1 JAK1 ALDH1A3 CXCL8 VCL FILIP1L C1QB ZC3HAV1 TTN KLHL41
PRSS23 DST ACTA2 MET MID1 SRSF5 WASHC4 SLC2A5 ANO1 ID3 FLRT2 MYBPC1 RGCC JMJD1C SMARCA1 IFI27 ITPKB DUSP4 ASAP1 PLEK2 ITGA6 RGS5 RASSF2 PXDN HSPH1
MGP HOPX RBM39 ASPH HSPA1A TBC1D8 TGM2 CXCL13 PNN IFI44L IKBKE TMPRSS11E MYL1 CDA FMO2 FABP5 UBE2H ITM2C SNAI2 TIMP3 HSPB8 WDR7 SGK1 TENT5A COL9A3
S100A11 SLC7A11 ADAM10 SPATS2L LAMB3 LPP AKR1B10 RSRC2 ABCC3 TNNC1 ATP6V1D TRIM22 MPHOSPH8 MAGEA3 OAS1 AHSA1 MYOF CRNN PEG3 EIF5 TAOK3 CUX1 DOCK9 SPARCL1 SULT1A1
ABAT MX1 ACTN2 KRT13 TRIM16 KLK10 GPRC5A ME1 OAS2 HSP90AA1 MATN2 SFRP4 MAGED2 NCAM1 PPP1R15A EGFL6 KLF4 BST2 APOLD1 ZNF91 NPIPB3 CTSC THBD KYNU SOX4
SERPINB9 FHL2 SMC1A TMCC1 FOXO1 ABCG2 PIEZO2 ZDHHC6 ZMAT3 LGALS3BP SAMD9 PEG10 IL6ST DNAJA1 PTPRE AKAP9 CD93 VDAC2 ZNF160 SASH1 HEATR1 EIF2S3 SPRR2B SOWAHC PMAIP1
IRS2 COG7 MAF ANXA3 CDH5 FN1 RAB1A LAMA3 MVP GDE1 F3 RHCG IFITM3 DHRS2 EZR PUDP RSL1D1 ARHGDIB FOSB ACADL PARP12 NRCAM TGFBR2 SLPI SLCO2B1
TNFAIP3 IFI6 GTF2H3 FABP4 SERPINB5 KLF9 TUBB2A ISG15 PLA2G2A RBMS1 CRK PODXL ARHGAP17 CDKN1A PLK3 OSBPL1A OXA1L OAS3 CCNL1 PLIN3 MYC TNFRSF10B CTTN IL36G MUC5B
MICAL1 HMBOX1 POLD4 S100P TMEM135 COG5 EMP1 MCL1 RHOBTB3 PTHLH PMEPA1 LHFPL6 NFKBIA ZKSCAN1 F13A1 RFTN1 KRT17 NT5C2 MAFF VWF RNASET2 SIRT3 PDZD2 MAGEA6 PTK2
IGF2BP3 ZNF185 ACTA1 C1QA FLT1 AREG COBL KLF6 TNNC2 ABLIM1 FSTL3 CD14 NPIPA1 USP9X TMEM100 DDX21 SHTN1
